# MGS130 Murine hindlimb mdx and mdx x utrophin v ctl PMID 12206806

Organism: Mus musculus
Source: Enrichr library SysMyo Muscle Gene Sets
Set type: genes differentially expressed in disease samples or models against controls
Resource: http://sys-myo.rhcloud.com/

Down-regulated or lower (57):
Cish, Foxk2, Mb, Cbfb, Slc37a4, Ppp1cc, Pkn2, Imp3, Map2k6, Cst3, Cdc16, Ms4a1, Arl8b, Clec4f, Traf3ip2, Vps72, Lsm14a, Arfgef1, Pfkfb3, Itpr1, Phka1, Per3, Gm5616, Clpb, Ank,
St7, Mllt11, Zbtb47, Cd36, Snu13, Laptm4b, Cacul1, Capn3, Nsmaf, Smpdl3a, Ackr2, Sf3a2, Tcf20, Psme4, Amd1, Cd24a, Fez2, Bltp3a, RAC1RXRG, Hes2, Spast, Ankzf1, Mstn, Dlg1, Glo1,
Slc2a4, Tiam1, Pfdn1, Gpank1, Pigyl, Ankrd40, Abcb4

Study: PMID:12206806
